Gene set: CPC015 MCF7 24H-mitotane-10.0
Species: Homo sapiens
Database: Enrichr library LINCS L1000 Chem Pert
Set type: genes differentially expressed after treatment with a drug or compound
Resource: https://clue.io/

Up-regulated or higher (17):
AAK1, ADRA1A, APRT, ARHGAP35, BAZ2A, BET1, CASP10, CDKN2A, CRB1, DNAH3, DNTTIP2, EIF4B, ESR1, GNL3L, NOP14-AS1, NPR2, PAGR1

Down-regulated or lower (10):
ATF7IP, CDC14B, DDX28, DR1, ENPP1, FEZ2, LIN7A, NOTCH1, OR10J1, PLPBP
